# BRD-A25687296_-666_ASC_24.0_h_10.0_um

Organism: Homo sapiens
Source: Harmonizome dataset LINCS L1000 CMAP Signatures of Differentially Expressed Genes for Small Molecules
Set type: small molecule perturbation
Association: gene-small molecule associations by differential expression of gene following small molecule perturbation
Measurement: gene expression by L1000 assay

Increased expression (178):
SELP, GNPDA1, GATA3, CENPE, EGFR, CD24, RIOK3, DLX2, BAMBI, HES1, NELL2, ATAD2B, AKAP8L, PAFAH1B1, KLF5, DHRS2, YTHDC1, KIF18A, LGALS8, RGS2, MTF2, LGALS4, TCF12, ZNF451, H3C10,
SPINK1, NR4A2, TIPARP, PER2, RYBP, ATP6V1C1, HMGCS2, EIF5, RSRC2, KYNU, KMO, THUMPD2, ZHX2, HSPBAP1, GADD45A, SCGB2A2, PTBP2, KRT14, ACKR1, H2BC9, KHDC4, TXNL4B, SSBP2, ALKBH1, NUFIP1,
BHLHE41, H2BC5, PLA2G4C, MKLN1, CHI3L1, LTB, ANKRD12, H4C8, ING3, ARID4B, JMJD6, MBNL2, ALOX5, ATG12, TP53BP2, DUSP14, CLU, DDX56, CPA3, STX1A, CBLB, GABPB1, H2BC12, KRT23, IL1B,
PEG10, RPIA, RAB29, DDIT3, CYP1A1, PMAIP1, CA2, TEX10, MED13, SDC4, PPP1R15A, SELE, SWAP70, USP15, SIK3, GTF2B, UPF3B, S100P, LMO3, LTF, CHIC2, LST1, TCL1A, H2BC7, DDB2,
GTF2H1, H2AC6, PPARG, PTTG1, IFRD1, SLC38A1, KLK5, BIRC3, H1-2, TRBC1, SOD2, CCL19, PMP22, CNOT4, H2BC8, S100A9, H2BC21, SOX9, TOP2A, CLK4, TDO2, NFE2L2, H2BC12L, HBP1, TLK2,
MAFF, IRS2, RELB, HHEX, INTS6, S100A8, FHL2, UBE2C, ICAM1, CXCL13, MEF2C, GEM, CHN1, AGTR1, RRAGC, SCYL3, MCOLN1, SLC3A2, H2BC6, HMMR, NFKBIA, CLC, CYLD, H2AC11, SQSTM1,
RBKS, IFI27, CDK1, NR1D2, TUFT1, KIDINS220, KLF10, PPM1D, PPFIBP2, GADD45B, H2BC10, ATF3, CCL2, TNPO1, TRMT13, ELF1, PTGDS, MNAT1, IGKV1-5, CDC20, 1060P11.3, SLC30A1, YKT6, BTG3, PSPC1,
KRT15, CXCL14, RAE1

Decreased expression (188):
ABHD2, ACAT1, ACLY, ADAM9, AHNAK, AIDA, AK4, ALDOC, ARPC1B, ASMTL, ATP2A2, ATP2B4, B3GALNT1, B3GNT1, BGN, BLVRA, BNIP3L, C2CD2, CBR1, CCDC92, CCNG1, CCNI, CD46, CETN2, CITED2,
CKAP4, COL6A1, CPM, CRTAP, CRYZ, CTSL, CYB5R3, DDHD2, DDIT4, DHCR24, DKK1, DNASE1L1, DOK4, DPY19L1, DPYSL2, ECI2, EFEMP2, EFS, EIF2S3, EIF4EBP1, EPRS1, ERLIN2, EYA2, F2R, FADS1,
FAM114A1, FAM149A, FASN, FHL1, FKBP11, FOLH1, FSTL1, GALNT6, GHR, GLO1, GNAI2, GNAS, GNPTAB, GOLM1, GPC1, GPC4, GPD1L, GPX7, GSTP1, GYS1, HDLBP, HEBP2, HEY1, HOXA10, HPRT1,
HS3ST1, HSP90B1, HSPA1A, HSPA8, HSPD1, IARS2, IDH2, IFITM1, IFITM2, IFITM3, IGFBP7, IL1R1, IMPA2, INSIG1, IRAK1, ITGA4, KBTBD11, KCTD12, KDELR2, KDELR3, LAPTM4B, LIMCH1, LIPA, LMO2, LOX,
LPCAT1, LSS, LYPLA1, MAGED1, MAGEH1, MKNK2, MLEC, MPST, MTHFD2, MYCBP, NAP1L1, NETO2, NME4, NT5DC2, OAT, P3H4, P4HB, PCBD1, PCYOX1, PDGFRA, PDLIM2, PGK1, PHGDH, PIR, PLAT,
PLOD1, PRAF2, PRDX4, PROM1, PRPS2, PTGIS, PUDP, PYCR1, RAB40B, RAB6A, RARRES1, RBBP7, RNASET2, RPL10, S100A10, SCCPDH, SCD, SEL1L3, SEPTIN10, SEPTIN11, SFTPC, SLC16A3, SLC16A4, SLC25A6, SLC39A4,
SLC46A3, SLC75A1, SMARCD2, SMS, SMYD2, SORBS3, SPARC, SPCS3, SQLE, SSR1, SST, STC1, STK39, STS, TBC1D16, TBL1X, TGFB1I1, THBS2, TKT, TLCD3A, TMC5, TMED2, TMEM109, TNS1, TPM2,
TSPAN13, TSPAN3, TUBB, TUBB6, TUSC3, TWF2, TXN, UCHL1, URI1, VDAC1, VKORC1, WNT5A, XPOT
